Perturbed factor: BHLHE40 (DataSet_03_372)
Species: Homo sapiens
Database: KnockTF
Method: differential expression after knockdown or knockout of a transcription factor or cofactor; direction is not given

Most changed genes, in the source's order (500):
MIR302B, RSAD2, SERPINB10, CXCL10, RTP4, TRIM22, PDCD1LG2, IDO1, XAF1, IL4I1, RPP38-DT, CLEC7A, GBP5, SULF2, OAS2, NEXN, OTOF, IL7R, GBP4, IFIT1, PLAAT2, DSCR9, AMBP, APOBEC3G, FGG,
KCNN1, RIPOR2, ZG16, ADGRD2, ACVRL1, RIGI, TMEM40, CACNA1I, GBP1, FGA, GNG3, CPNE5, COL9A2, CTSS, FLT4, ATOH7, IGFN1, ACTG2, KLRF2, ANKRD1, CHRNG, DHX58, MX2, CSF3, CDH1,
SAA2, PCDHB3, IL33, H4C11, LGALS9, LAMP3, F10, H2BC13, SDS, ZDHHC1, HSPB3, IFIT2, AIRE, IL12RB1, NID1, MAGEA2, ACE2, CCL3L1, RBFOX3, IFIT3, CD300C, IGFL1, GRIP2, SERPING1, JSRP1,
OR8D1, UNC45B, FCER1G, FGF17, IFI44L, TRIM67, ALOX12, KCNQ4, SLC5A10, CD70, SLC15A3, SAMD9L, TNF, TMOD4, GAST, DNAAF9, CCNP, SULT2A1, YWHAH-AS1, BEST4, SEPTIN4, IFI6, ZFP57, SOCS1, HERC6,
CCL5, PGF, SHANK2, NTN3, DEF6, TNFSF10, IFI27, SACK1E, GALNT6, SV2A, VANGL2, MAGEA2B, CYP3A7, CCL24, OVOL1, NT5E, ISG15, VPS37D, SAA1, MACROH2A2, NECTIN4, FBXW12, OR56B4, INHBE, GGT6,
SERPINB2, TRIM40, KLK1, C22orf15, CAPN9, HOXB8, CCDC28B, CYP21A2, CACNA1B, COLQ, NOX1, SYNGR4, RFTN1, CYP19A1, ANKRD45, CACNA1H, PSG2, KRT34, C2CD4D, ALOX5AP, IGFALS, IFIT5, SULT2B1, SLC8A3, GATA3,
DAB1, PCDHB10, MT1F, PTPRCAP, YPEL4, HOXD10, LHX3, SHROOM2, TTC39A, SAMD9, CHRM4, MAPK15, ISG20, MEFV, KCNJ15, OR8G5, OASL, IL23A, PATL2, KLHDC7A, H3C3, CCR4, REM2, PLIN1, CES4A,
TBC1D28, TDRD7, GPR35, CHST6, BGN, SSC5D, ROPN1L, MIR1-2, GP6, THPO, SPMIP8, C1orf115, USH1G, MYADML2, HTR3E, PCDHGA5, BIRC3, RUNDC3A, TTLL6, BTC, TNFRSF14, TICAM2, CD14, TSPAN32, TMED6,
C1R, IFI44, HERC5, RND1, SSPOP, MUC6, POU2F2, OLR1, CXCR6, KRT14, GBP3, TRANK1, CD74, DPEP1, VAV1, GPR162, RRAD, ITGAM, HMX3, BCO1, GPAT2, RCSD1, RASSF2, AGAP2, CHRNA4,
OAS1, KCNH3, PVRIG, CCN2, ARL14, CCL28, PARP9, ZNF773, STAT1, YPEL1, KRT10, SLC5A2, ITGA2, FER1L6, IL33R, TREM1, SLC28A3, STC1, TMEM163, RGMA, OLFML1, TRIM15, CEACAM1, SPEF1, SYT17,
MZB1, GNGT1, CCDC68, PLAC4, CEL, GPR87, MUC4, CTRB2, KRT83, HTRA3, DDX60L, XKR5, IL1RAP, INAFM1, TMEM121, TPO, FOLR2, SPATA31G1, SERPINB4, TMEM229B, DGCR5, TRIM69, GNRHR, FITM1, FAT2,
LCK, H3C6, ABCC11, NCF2, CGREF1, ERAP2, CYSLTR2, USP18, SLC9A3, GDF15, AKR1B15, HOXB2, SLC6A11, S100A9, DNAAF8, SERPINE2, TMEM52, LDLRAD2, UBE2L6, ITGA4, ADA2, S100A8, CLEC18A, DUSP23, SGPP2,
CIROZ, THSD4, SCARNA2, SP110, MBNL3, DDX60, CHRM1, IFITM5, INPP5D, NLRP9, PRR29, PIK3AP1, IL32, ARL4C, HLA-F, GMPR, SIRPB1, FCGRT, BATF3, SHANK3, CEND1, PLEKHO1, MAST4, SPOCK1, ZFHX2,
CFP, GJA9, RDH16, ATP8B2, PLA2G4D, CDH4, HSH2D, YBX2, ENC1, MALL, PSAPL1, GAL3ST4, RHCE, HOXA2, PIGR, UBA7, IRAG1, HCST, MYBPC3, ANKRD22, SERPINB3, A1BG-AS1, LMLN, PLXDC1, TAFA3,
H2AC12, LHFPL5, CD68, BEND7, AREG, PRPH, IL17C, PLPPR3, GSTM2, IL24, KCNE5, ISYNA1, KLHDC7B, PAPPA, FFAR2, DRC2, CELF5, LILRB3, KIF4B, BGLAP, NNAT, IFIH1, TSPAN2, TXNIP, TRAF1,
ADORA2A, PTPRR, PFN4, KNDC1, NR4A1, GJB4, CASP14, RPRML, NEDD9, IRF9, ANGPTL4, SH2D3C, NRXN2, CLIC5, BCL11B, CILP, SFTPC, FAM178B, GALR2, LINC02872, GHRLOS, TRIM10, RXFP4, FMR1-AS1, ZC3H12B,
IL1R1, TMEM121B, B3GALT4, TNFAIP3, ACTA1, H3C13, GLDN, LRRC24, SLFN5, NFATC2, MYO7A, IL20, KCNK7, ALPK2, ETV5, SLC49A3, KPNA7, PIR, POLN, DLL4, DHRS2, WSCD1, SERPINA1, MUC13, CGA,
ISL1, SPIB, RUNX3, FAS, SP6, TMEM200B, SYT5, HBA2, PLSCR1, ETV2, OAS3, IFITM1, DLEC1, RASGRP2, RIN3, SYNE1, KIF26B, TRIM17, CAVIN2, SLC26A9, ZNF467, PSG9, INCA1, APOL3, PARP14,
PGM2L1, EPS8L3, NRIP2, FOSB, TMEM62, ARG2, IL2RG, PLEKHA4, XDH, CP, PALMD, GNB3, C4A, EVI2B, SH2D1B, BTBD19, PSG5, SLC5A11, PCDHGA1, CASTOR1, EGR2, APOL6, GLIPR1, H2BC26, TAP1,
C1S, SHC4, SEMA7A, MORN3, COL17A1, CD79A, IRF7, ADGRL4, LINC01465, LAPTM5, FAM167B, IL1A, TTLL13, FTL, CNIH2, NR4A3, P2RX3, CD248, INSYN2B, BTBD18, COXFA4L2, EIF5A2, CRISPLD1, CNFN, TMEM91
